Set: CPC014 A549 24H-hts 10765-10.0
Species: Homo sapiens
Database: Enrichr library LINCS L1000 Chem Pert
Set type: genes differentially expressed after treatment with a drug or compound
Resource: https://clue.io/

Up-regulated or higher (85):
FBXO24, ENC1, GAA, CCP110, RAB3GAP2, STK38, ZNF814, CA3, MVB12B, PIP4K2A, KLHL20, FRS2, CNPPD1, SLC25A46, PIP, CYFIP1, WSB1, DGCR6L, DR1, PRPF4, S100A13, ACTB, ARL4A, TAPBPL, HTR3A,
GNAT1, ANAPC5, GZMK, DDIT4, HUS1, ELAVL2, DCAF11, DDX28, CDC5L, EDNRA, NOP14-AS1, AHNAK, ATG9A, FOXC2, GSAP, LIG3, TM4SF1, ETNPPL, CCDC177, EIF3K, NR1H2, GDF10, IGFBP1, IFT122, BCL2L13,
YIPF1, TATDN2, MAT2A, LMO4, HTR5A, MAP3K11, EDEM1, APOE, NSUN5, MAGI1, GNL3L, LOXL1, HUNK, CASC3, NSUN5P1, ELP4, PRX, TNFRSF11B, NRP1, MPP3, TCP11L1, IL21R, NOX4, DNM1L, IMP4,
ADRA2B, DPY19L4, CREBBP, CLASP2, CAMK2G, ASPN, EPRS1, HEXB, PRPH, HRC

Down-regulated or lower (85):
- DAXX (death domain associated protein)
- ZMIZ1 (zinc finger MIZ-type containing 1)
- FGA (fibrinogen alpha chain)
- ANKRA2 (ankyrin repeat family A member 2)
- ITGB1BP2 (integrin subunit beta 1 binding protein 2)
- ARMH3 (armadillo like helical domain containing 3)
- ALPG (alkaline phosphatase, germ cell)
- NGRN (neugrin, neurite outgrowth associated)
- ZNF132 (zinc finger protein 132)
- CIB2 (calcium and integrin binding family member 2)
- HLA-DRA (major histocompatibility complex, class II, DR alpha)
- VCAN (versican)
- CCNC (cyclin C)
- ABLIM1 (actin binding LIM protein 1)
- ST6GALNAC2 (ST6 N-acetylgalactosaminide alpha-2,6-sialyltransferase 2)
- NPR2 (natriuretic peptide receptor 2)
- ZSCAN5A (zinc finger and SCAN domain containing 5A)
- RETREG2 (reticulophagy regulator family member 2)
- ATP6V1D (ATPase H+ transporting V1 subunit D)
- PLXND1 (plexin D1)
- CMPK1 (cytidine/uridine monophosphate kinase 1)
- ZDHHC6 (zDHHC palmitoyltransferase 6)
- ABR (ABR activator of RhoGEF and GTPase)
- BID (BH3 interacting domain death agonist)
- CHERP (calcium homeostasis endoplasmic reticulum protein)
- DLEC1 (DLEC1 cilia and flagella associated protein)
- HNRNPH2 (heterogeneous nuclear ribonucleoprotein H2)
- B4GALT3 (beta-1,4-galactosyltransferase 3)
- ARMC9 (armadillo repeat containing 9)
- GBE1 (1,4-alpha-glucan branching enzyme 1)
- STAT5B (signal transducer and activator of transcription 5B)
- DHX29 (DExH-box helicase 29)
- ARHGAP25 (Rho GTPase activating protein 25)
- TOR1A (torsin family 1 member A)
- RRN3 (RNA polymerase I transcription factor RRN3)
- ANKRD34C (ankyrin repeat domain 34C)
- TNFRSF4 (TNF receptor superfamily member 4)
- CD33 (CD33 molecule)
- EPB41L1 (erythrocyte membrane protein band 4.1 like 1)
- PLEKHH3 (pleckstrin homology, MyTH4 and FERM domain containing H3)
- ERG (ETS transcription factor ERG)
- CALML5 (calmodulin like 5)
- IKBKE (inhibitor of nuclear factor kappa B kinase subunit epsilon)
- ARHGAP15 (Rho GTPase activating protein 15)
- ZSWIM1 (zinc finger SWIM-type containing 1)
- AURKA (aurora kinase A)
- PTPRF (protein tyrosine phosphatase receptor type F)
- AMIGO2 (adhesion molecule with Ig like domain 2)
- MAPKBP1 (mitogen-activated protein kinase binding protein 1)
- DEGS1 (delta 4-desaturase, sphingolipid 1)
- TARBP1 (tRNA guanosine 2 -O-methyltransferase TARBP1)
- LAMA4 (laminin subunit alpha 4)
- CPNE3 (copine 3)
- NPRL2 (NPR2 like, GATOR1 complex subunit)
- ACRV1 (acrosomal vesicle protein 1)
- ELAVL4 (ELAV like RNA binding protein 4)
- COPZ2 (coat protein complex I subunit zeta 2)
- NPC1 (NPC intracellular cholesterol transporter 1)
- BABAM2 (BRISC and BRCA1 A complex member 2)
- ASMTL-AS1 (ASMTL antisense RNA 1)
- CDC14B (cell division cycle 14B)
- ADCY1 (adenylate cyclase 1)
- ARHGAP35 (Rho GTPase activating protein 35)
- MAPK13 (mitogen-activated protein kinase 13)
- CPNE6 (copine 6)
- BEND5 (BEN domain containing 5)
- KRT31 (keratin 31)
- ETV5 (ETS variant transcription factor 5)
- ESS2 (ess-2 spliceosome associated protein)
- BIRC7 (baculoviral IAP repeat containing 7)
- DNASE2 (deoxyribonuclease 2, lysosomal)
- HMBS (hydroxymethylbilane synthase)
- CEP85 (centrosomal protein 85)
- CNOT8 (CCR4-NOT transcription complex subunit 8)
- BLCAP (BLCAP apoptosis inducing factor)
- GOLGB1 (golgin B1)
- GJB5 (gap junction protein beta 5)
- SKP1 (S-phase kinase associated protein 1)
- GUK1 (guanylate kinase 1)
- KIFBP (kinesin family binding protein)
- ME2 (malic enzyme 2)
- ATG13 (autophagy related 13)
- ESRRA (estrogen related receptor alpha)
- BTC (betacellulin)
- GABRA4 (gamma-aminobutyric acid type A receptor subunit alpha4)
